Organism: Homo sapiens
Source: Enrichr library LINCS L1000 Chem Pert
Set type: genes differentially expressed after treatment with a drug or compound
Resource: https://clue.io/

Up-regulated or higher (237):
ABCB6, ABI2, ABR, ACAA2, ACD, ACTL7A, AKR1C2, AKT1, ALDH1L1, ALDH3A2, ALDH9A1, ALDOA, ALG12, ANK1, AOX1, APOF, ARHGEF17, ASPN, ATF1, ATF2, ATN1, ATP1B1, ATP2C1, BABAM2, BIN3-IT1,
BRD3OS, CACNA1G, CAPG, CAPN10, CAPN9, CAST, CCDC144A, CCDC30, CCKAR, CCND1, CDH3, CDKN2D, CEP76, CERK, CHAC1, CLEC1B, CLPX, COPS7B, COPS8, CPD, CRBN, CREB1, CROCCP3, CRTC3, CRY2,
CTNNAL1, CXCL2, CXCR4, CXCR5, CYP2C9, CYP2E1, CYP2R1, DBI, DCTD, DDX31, DDX4, DHRS3, DIO3, DMRT1, DNM1L, DNMT3L, DPF2, DST, DTNA, DUSP22, DVL1, DYNLT3, EBLN2, ECPAS, EFCAB11,
EI24, EIF3A, ENDOU, ENPEP, ENTREP3, EPAS1, EPHX2, ETV2, EXOSC4, F5, FBXO11, FERMT2, FEZ2, FGA, FGF8, FLNA, FLT1, FSCN1, FSD1, GAR1, GCFC2, GCLC, GFUS, GGCX, GJD2,
GOLT1B, GPR85, GRIK1, GRM4, HAVCR1, HMX1, HNRNPH3, HOMER2, HS3ST3A1, HUNK, HUS1, ICAM2, IDUA, IER3, IGHM, IGHMBP2, IGKC, IL13RA1, IL22RA1, IMPDH1, INHBE, INPP5B, ITGA2B, ITGA4, ITGB1BP1,
ITGBL1, ITPR1, JMJD7, JPT2, KBTBD2, KCNJ5, KCNMA1, KCTD7, KDM6A, KIAA0319L, KRT12, LAMP2, LAP3, LDLRAP1, LIMCH1, LINC03124, MAB21L1, MAGOHB, MAPK1IP1L, MARS1, MISP, MLEC, MMP2, MOG, MPP3,
MPZL1, MRM2, MYCBP2, NPAS2, NPAT, NPDC1, NPEPL1, NPHP4, NPM1, NPR1, NPR2, NPRL3, NQO2, NR0B1, NR0B2, NRXN2, NRXN3, OASL, OGFRL1, P2RY13, PAX4, PDE4DIP, PGGT1B, PLCE1, PNMA2,
POLD4, PPFIBP1, PPFIBP2, PPIA, PPP1R14B, PPP3R1, PPP6R1, PRAF2, PRKX, PRNP, PRR14, PRX, PSMD8, PSORS1C2, PTBP2, PTGDR, PYCR3, RBKS, REEP4, REEP5, RETSAT, RNF167, RPA1, RPAIN, RREB1,
SERPINB13, SMPD1, SNX11, SOS2, STK10, STK17A, SYNRG, SYT11, SYTL2, TAF6, TALDO1, TANC2, TAX1BP1, TBC1D1, TCF12, TCF20, TCP11L1, TCTN1, TDRD3, THAP9, THSD4, THY1, TM4SF4, TMEM161A, TNFRSF11B,
TUBB3, TXNRD1, UBR7, UCP3, VAMP2, WASHC3, WSB1, YIPF1, YME1L1, ZNF329, ZNF646, ZNF768

Down-regulated or lower (211):
NIPSNAP1, FGFR2, TIMM17B, ETV5, DUSP3, GATA3, TMEM267, CCDC33, CDC14A, LSS, DOT1L, OXCT1, AP4S1, GGTLC2, ADCY2, PIP4K2B, RMC1, DNAAF2, FERMT2, ARFIP1, HLA-DMA, GPX7, ESS2, EPHB1, ASXL1,
CDC6, ASB1, BACH1, ADRA1A, BTC, CCDC40, B3GAT3, CAPRIN1, RPN1, NTRK2, DR1, GRAMD1C, CALML4, CHRNA4, BABAM2, NXT1, HCG4, CAPRIN2, CAPZB, QTMAN, JMJD6, CRK, BBS1, ARMCX6, CIB2,
KHDC4, ABCD1, LINC00574, CARD10, DSG2, CRHR1, GMIP, GTPBP4, NT5DC2, HROB, FDFT1, LRRC41, COL5A1, DHRS2, CD86, AMH, ARHGEF2, ADCY10, FXYD5, ZNF821, B4GALT7, ELF5, SPX, CHST3, COL8A1,
ANKRD36BP2, CPS1, F11R, TIPARP, AHNAK, ESRRA, NPRL2, APP, CISD1, CMPK1, CEBPE, PSME2, DEGS1, CALCOCO1, BGN, ARHGAP25, ATP6V1D, DNAJC9, FBXW4P1, GNAS, IL1B, ZNF862, CYP2A7, NOP14-AS1, CPNE3,
YJU2, DENR, NENF, CCNF, ANXA5, PVRIG, CD47, CD84, TGFBR2, COL4A6, ZNF287, ANO10, CDC42EP2, CALM1, AP1M2, BTN3A1, ARHGAP26, CALR, GFI1B, FOLH1, GPRASP3, EHMT1, HCN2, R3HDM4, CES3,
PIGB, DAXX, RNH1, SLC35A1, DSCR4, CETP, PRKACA, GIP, CLDN7, CACNA2D1, APC2, RRN3, ZNF91, ACRV1, BCR, CDKL5, CYP2A6, CDK2, GTF2A1, CDC123, CXCL13, HMG20B, HMGCS1, RPL39L, ATAD3A,
COL10A1, ARL4C, PLSCR1, FAM215A, GP2, GUCY1A2, ATP5MJ, GHR, SEC61A2, PLXND1, EGFR, HAMP, ACOT13, CENPA, ARIH2, ARL3, OPCML, TFDP1, NIBAN1, BATF, CASP3, GOLGA7, H2AC8, ARRB2, DYRK1B,
GUCY1B1, EXOSC4, BMP7, EIF5A2, CLIC3, AGGF1, FAM193A, AQP1, EVA1B, SPR, CDC73, EPO, ELMO1, CGREF1, ARMC8, CAV1, TXNL4B, BCAT1, TMEM259, SLC1A4, C6orf62, CASP2, ARL2, ACTB, ASIC2,
PTPRC, UBE3B, SLC37A4, PTGDR2, SMC4, ARF1, STAT5B, ACTR5, DEPDC5, NGRN, CDH18

Gene set: CPC006 A375 24H-np-001236-40.0
